CMPK1
Homo sapiens, Harmonizome dataset LINCS L1000 CMAP CRISPR Knockout Consensus Signatures

cytidine monophosphate (UMP-CMP) kinase 1, cytosolic. This gene encodes one of the enzymes required for cellular nucleic acid biosynthesis. This enzyme catalyzes the transfer of a phosphate group from ATP to CMP, UMP, or dCMP, to form the corresponding diphosphate nucleotide. Alternate splicing results in both coding and non-coding transcript variants. [provided by RefSeq, Feb 2012] (NCBI Entrez Gene Database, 51727)

Link: https://ncbi.nlm.nih.gov/gene/51727
Set type: gene perturbation
Association: gene-gene associations by differential expression of gene A following perturbation of gene B
Measurement: gene expression by L1000 assay

Increased expression (248):
CFB, GNAS, PCP4, CYP4B1, RPS4Y1, HLA-DQA1, TGFBI, PEG10, GRB7, DNM1L, IFI44L, CADM1, LAMB1, TM4SF1, SDC2, LYPD1, IFIT1, COL11A1, A2M, APOB, MXRA7, MX1, ZMIZ1, LEF1, ADGRG2,
GPC3, C5AR1, CES1, NRIP1, RNPS1, CAPRIN2, ANPEP, RTN1, AK1, GSTA1, LAPTM4B, CXCL10, SCARB2, ALB, SERPINB8, AMDHD2, NXN, FCER1G, MAGEA3, WT1, ST6GALNAC5, AHNAK2, SGCE, APOH, VGLL4,
MEIS1, SERPINA5, LGALS3BP, ATP6V0E2, COCH, PAX5, ARG2, SMAD7, PLP2, EPHX1, FABP4, OSBPL10, SMYD2, CLGN, MB, SELENBP1, ASNS, CXCR4, TBX3, XCL1, SOBP, MARCHF6, SULT1A1, AOPEP, RNASE1,
G0S2, COL4A5, POLR2D, NEAT1, TMEM158, UBE3C, MUC16, ASPN, GNG11, SERPINA1, BRD4, PLK2, SLC25A4, IFI6, FBXO21, USP18, ACTG2, PIN1, UCP2, AQP3, MAF, LGR4, KRAS, IRAK1, PENK,
SNAI2, IFI27, BCHE, ACOX2, VEGFA, SERPINF1, NIT1, SMAD3, RTN2, C1QA, CHGB, IFI44, HNMT, ITGAM, PLXND1, ZNF395, SLC27A3, FAIM, SLC24A3, AGT, DNAJC12, KCNK3, SIRT3, MEST, SIX2,
NEFH, CCR1, ALDH3A2, GPD1L, PCOLCE2, KDM5D, SST, LRRC15, NCKAP1, ABAT, CHN2, SGCB, SPHK1, ROGDI, FZD2, MCAM, GCLC, AKR1C2, ALOX5AP, EML1, NPIPA1, TENM4, POLR1D, GSR, MMP2,
HMGCS1, IGF2R, SPR, KDM3A, CAMK1, MXRA5, PLXNA2, CFI, PARP8, TARS1, APOC3, BCL2L2, PNN, RHOBTB3, DHRS2, SEMA3F, LYZ, USP47, TYROBP, XAF1, CCL8, ACSL3, MDK, TGFB1I1, CD163,
C1QB, CALD1, HERC6, SORT1, CHD7, GABRE, CRABP1, AHR, CD93, FGG, CST1, NELL2, TCIRG1, MSMB, PLCXD1, IRF9, SINHCAF, STAB1, ALDH1A3, RECQL, FNDC3B, FAM50A, GASK1B, PAIP1, PDIA4,
SPOCK1, SLC39A4, FOLR1, SV2C, PGC, GOLT1B, COBLL1, MMP9, EYA1, ZNF580, HCFC1R1, PKD1P1, INPP4B, DYNLL1, SYBU, CPD, MED21, CELSR1, ACADVL, SCGB1A1, THBS1, ZNF91, SPATA20, TFRC, SMARCD3,
ZBED2, SGPL1, GTF2E2, RARA, GNA11, SNTB1, USP22, PFN2, DDX3Y, KRT18, HSPA1A, MBL2, EDNRA, KRT7, ADARB1, CAST, PLXNB1, GPNMB, HOOK2, VLDLR, SULT1A2, ASPH, APOA1

Decreased expression (249):
PROM1, IMPA2, PI3, S100A7, AOC1, GAPDH, ALCAM, CA2, TXNIP, LY75, CDC42, CD200, HOPX, TADA2A, BIRC3, SDC4, TFF1, CXCL5, ITM2C, ZFP36L2, PDZK1IP1, LEFTY1, RAB11FIP1, CEACAM5, SMAGP,
MAL, ADD3, MYB, SPINT2, CRYBG1, NCK1, ZNF185, VCAM1, CEACAM7, SELL, HMGCS2, TSPAN8, EEF1A2, KRCC1, PJA2, EAF2, H2AC6, SLC3A1, PER2, LEPR, F2RL1, GOLPH3L, CPOX, PRKACB, ANXA6,
ZW10, SELENOW, ATG3, RBM3, TFPI, PIEZO1, CALML5, HTATIP2, LGALS13, NUDT11, SH3BGRL, RNASET2, CXCL3, SERPINB9, PLPBP, SPRR1A, COG4, CASP10, DAPK1, RCAN1, SPRR1B, CD48, BNIP3L, CLDN10, ARMCX6,
GUCY2C, MUC4, HAL, VNN1, AGR2, NFE2L3, PPIH, RARRES1, SPRR3, MAOA, RPL13, S100P, GLTP, RRAS2, MMP7, ELF3, ASH2L, IL2RG, EIF3I, MT1E, UBE2E1, DEFB4A, PADI2, RLIG1, SLC26A3,
FSTL1, ARHGAP15, MEF2C, ITM2A, CYBA, ATP6V1A, ALDH9A1, PWP1, TAGLN2, RPS5, RBM47, TIPRL, SEC24A, PAMR1, SNX5, NUP37, TXNDC9, GSTM3, RAMP1, CLEC11A, NEBL, PRODH, UGT2B15, C7, XBP1,
TSLIG3A, LYRM1, FUCA1, FGFR3, SKIC8, MACIR, TFDP1, FXYD2, RAD23B, GABARAPL2, DDIT4, POU5F1B, TMEM176A, CTSK, SPINK2, MAPT, PEX3, GRAMD1C, L1TD1, XIC, SLC15A2, CDA, PODXL, GCH1, RNF11,
OAZ2, TMPO, CAB39, MYBPC1, FERMT1, YKT6, CLCN3, CEACAM6, ALDH3B2, MELK, ACVR1B, CDH1, TOMM34, HLA-DOB, SF3A3, TMEM176B, GYPC, SUB1, FBXO28, ARL14, EMP3, AHNAK, BUB3, ACKR3, SOCS2,
KLF4, UBE2A, RHOF, CMPK1, DNAJA3, AK4, FADD, FABP7, P3H2, ABHD4, FTH1, AKR1B10, CDC42SE1, LSM4, NPTX2, EFHD1, USH1C, TAF12, ARID5B, ID1, TSPAN13, KCTD5, DSE, CLDND1, RAB5A,
HIGD1A, CBFB, NRGN, RGS10, DNAJB6, CD69, TMEM50A, FEZ1, PTP4A2, LINC00623, KRT20, INSIG1, CHST2, COL1A1, RFC5, SPRR2B, NLE1, KYAT3, RAB25, CCL19, CZIB, AK5, SOD2, MAP4, RAB22A,
FBLN5, VPS72, KCNJ16, OAZ1, SCP2, ECI2, NOX1, SLC35A5, CD59, STX12, PRPF4, COMMD3, GET1, LSM1, PPP1CB, TMEM168, LY86, WASHC4, PDGFA, EHHADH, LIG1, RER1, MED13L, ARMCX1
